# Busulfan-9 mg/kg in Corn Oil-Rat-Liver-0.25d

Organism: Rattus norvegicus
Source: Enrichr library DrugMatrix
Set type: genes differentially expressed in rat or human cells and tissues after a compound
Resource: https://ntp.niehs.nih.gov/drugmatrix/

Up-regulated or higher (369):
Tmed7, Atp5mc2, Sec22b, Cmbl, Tst, Ccs, Tmem205, Hadhb, Mtch2, Psma6, Serping1, Ncln, Itpa, Fmo5, Rps6, Slc2a2, Macrod1, Reep6, Lrg1, Ibsp, P4hb, Plpp3, Rpl39, Tat, Proc,
Cldn3, Mrpl16, Galnt2, Nedd4l, Agt, Selenop, Sdhb, Slc37a4, Rps3a, Hspb8, Psmb4, Csad, Micos10, Sds, Pigu, Dazap1, C1h11orf58, Sult1e1, Cnpy3, Acox1, Cpb2, Ufsp2, Klf9, Stat2, Aspg,
Ccdc126, Hspa8, Psmd4, Nrbp2, Pcf11, RGD1561181, Eif4a1, Ppa1, Nmt1, Inmt, Alas1, Pttg1ip, Hsbp1, Nudt4, Serpina3n, Sdf2l1, Gamt, Pnp, Cbs, Cops9, Smad5, Fmo3, Hprt1, Plpbp, Gabarap,
Plg, Srm, Rps15, Akr1c14, Vrk3, Plcg1, Slc66a2, Aif1, Cyp3a18, Ca5a, Marchf6, Gc, Mcrip2, Ctsh, Sc5d, Comt, Nit2, Adamtsl4, Med11, Spp2, Npc2, Col18a1, Larp4b, Sertad1, Rps19,
Naxe, Ivns1abp, Taldo1, Rps10, Adora3, Nipsnap1, Fbp1, Ctdsp1, Orm1, Popdc2, Gda, Tmt1a, Stmp1, Stat3, Mgat3, Rtcb, Col4a1, Rarres2, Kdelr1, Cebpa, Rps20, F5, Rps17, Cyp2e1, Sptbn1,
Asgr2, Prodh2, Lamtor1, Manf, Nt5m, Acadm, Ran, Tp53i13, Pccb, Hoga1, Pts, Copz1, Pklr, Guk1, C5l1, C4bpa, Atp5f1d, Atp1b1, Pdk2, Zfp354a, Fmo1, Jkamp, Pgcka1, CES5, Pdk1,
Mag, Tars1, Urah, Gsta3, Gdf15, Icam1, Slc4a4, Babam2, Iah1, Eif2s2, Khk, Igfbp2, Psmd3, Tsku, Gys2, Gnmt, Rad23b, Cyp1a2, Alcam, Hacl1, Inhbe, Hpn, Pck1, Esd, Psmd13,
Il6r, Acsl4, Tmem14c, Timm13, Rrbp1, Sert1, Pxmp4, Rpl10a, Acsm2, Cuta, Cyp7a1, Slc44a4, Pfdn1, Mrps35, Dhdds, Commd6, Tmem256, Rnd2, Araf, Clk4, Abhd14b, Snw1, Gjb1, Erlin1, Akr1d1,
Pon1, Uox, Ndufb7, Fetub, Tollip, C18h18orf32, Acss2, Dmgdh, Serp1, Itih4, Slc25a10, Apoe, Chst10, Aldh6a1, Kcnt1, Fahd2a, Gdi2, Azgp1, Sephs2, Clu, Ebp, C3, Cpn1, Pnpla2, Rpl29,
Mtss1, Slc38a3, Ang, Ubxn6, Adh1c, Rcl1, Eif3g, Vps29, Pfkfb1, Mrps24, Cpt1a, Rab5if, Prodh1, Fkbp5, Dio1, Serpina3m, Plbd2, Timm10, Bach1, Gls2, Stard10, Tfrc, Atp5mc3, Sult1a1, Kmt2b,
Usp5, Retreg1, Sar1b, Eif2s1, Polg2, Trim28, Selenow, Cd302, Tmem223, Mfsd2a, Tacr1, Mrpl9, Cdo1, Mvk, Rmdn3, Stap2, Bsg, Rnf139, Atp5mc1, Mst1, Ndufb8, Fasn, Glyatl2, Cpt2, Dhrs1,
Stt3b, Nptxr, Baat, Dnajb9, Tpt1, C4bpb, Herpud1, Usp2, Pgam1, Pmpca, Bfar, Fcna, Brd2, Apoa1, Pabir1, Pop5, Sult2a1, Pah, Idi1, Btf3, Klf15, Dpp4, Pigr, Tuba1b, Uso1,
Vdac3, Tcp1, Rab29, Pdrg1, Dus1l, Snapin, Hcfc1r1, Atp6v1c1, Mtarc2, Hmgcr, Serpina3c, Fcgrt, Bri3, Ahcy, Txndc15, Aox1, Enpp2, As3mt, Nit1, Cope, Mgat2, Kdelr2, Eci3, Slc25a33, Mpp1,
C1qc, Selenbp1, Lrp1, Uqcrh, Taf4, Nsun2, Plekhf1, Fgb, Cyp3a23-3a1, Hsd17b2, Cyb5a, Furin, Tmem126a, Dgat2, Rpl12, Nlgn2, Glod5, Mat1a, Lrp6, LOC679725, Hsd17b12, Msmo1, Cox7b, Fh, Echs1,
Ppif, Pbld1, Chpt1, Slc6a13, Jagn1, Polr2i, Cyp17a1, Eif5, Mtarc1, Bzw1, Myadm, C17h6orf62-ps1, Slc38a4, Rdh16, Eef1b2, Apoc1, Pcsk6, Serpind1, Nme3

Down-regulated or lower (231):
Aadat, Abcb11, Abcc6, Acaa1b, Acaa2, Acadl, Acads, Acadvl, Acat1, Acly, Acox2, Acp2, Acsl1, Adi1, Adipor2, Adra1b, Agl, Agxt2, Akr1a1, Akr7a3, Alad, Alb, Aldh3a2, Ankrd13c, Anp32a,
Apoa2, Apoa5, Arhgef19, Atp5f1a, Atp5f1c, Atp5pb, Atp5po, Avpr1a, Bcap31, Bcas2, Bckdhb, C13h1orf115, C9, Ca3, Carhsp1, Cars1, Cavin3, Ccl6, Cd74, Cdc42, Cdh1, Cela1, Ces1e, Cfi, Cib1,
Clpx, Cops6, Crot, Cth, Cxcl12, Cycs, Cyp2a2, Cyp2c11, Cyp2c22, Cyp2c6, Cyp2f4, Cyp4f6, Cyp51, Decr1, Degs1, Depp1, Dnase1l3, Dnpep, Dpys, Dusp7, Ebpl, Eef2, Ei24, Emc10, Enpep,
Ephx2, Ethe1, F10, Fabp1, Fabp7, Fads1, Fam162a, Fbxo9, Fbxw5, Ftcd, Fth1, G0s2, G6pc1, Gadd45gip1, Gckr, Gldc, Grhpr, Gsta2, Gstm1, Gstt3, Gucy1b2, Hadh, Hao2, Havcr1, Hhex,
Hmga2, Hnrnpm, Hsd17b10, Hsd17b6, HSD3B, Hspa5, Hspe1, Id2, Ier2, Immt, Insig2, Isca2, Kank1, Katnbl1, Kcna2, Kynu, Lamp1, Lamp2, Ldha, Ldhal1, Lhpp, Lipc, LOC120101643, LOC302085, LOC685548,
Mal2, Maob, Map2k5, Mdh2, Mgat4b, Mgst1, Mpnd, Mrps33, Mrps5, Mrps7, Msrb1, Mxd4, Naxd, Ndufa10l1, Ndufa5, Ndufb5, Ndufv2, Nedd4, Nedd8, Nfe2l2, Nipsnap3a, Nme2, Nr1h3, Nr1h4, Nrep,
Nsdhl, Oaf, Osgin1, Otc, Pacc1, Park7, Pdia3, Pecr, Pemt, Perp, Pgap6, Pgk1, Pgrmc2, Pld2, Pnrc1, Prdx1, Prdx4, Psma4, Psmc1, Psme1, Psme2, Psme4, Pyroxd2, Rack1, Rbm8a,
Rbp1, Retsat, RGD1564906, RGD1565157, Rnase4, Rpl23, Rpl6, Rps11, Rps8, RT1-Da, Scarb1, Scp2, Sdf4, Sec63, Shfl, Shmt2, Sigmar1, Slc16a1, Slc22a18, Slc25a25, Slc25a30, Snrpel1, Sod1, Sod2, Spcs3,
Srsf5, Stac3, Sub1, SULT1C1, Swi5, Tardbp, Tbca, Tent2, Timm23, Tmbim6, Tmed9, Tmem150a, Tmem50a, Trim5, Tsc22d1, Tspan12, Tubb4b, Txn1, Txnip, Ugdh, Ugp2, Ugt2b15, Upb1, Uqcrc2, Urod,
Use1, Vps51, Vtn, Wfdc2, Zfp36l1, Znrf1
